# Sulindac-23 mg/kg in Corn Oil-Rat-Kidney-5d

Organism: Rattus norvegicus
Source: Enrichr library DrugMatrix
Set type: genes differentially expressed in rat or human cells and tissues after a compound
Resource: https://ntp.niehs.nih.gov/drugmatrix/

Up-regulated or higher (278):
Rpl12, C13h1orf115, Slc3a1, Snrpel1, Sec11a, Cth, Slc22a12, Nherf1, Osbpl9, Itm2c, Vps51, Cyp2e1, Camk2n1, Fst, Ankrd13c, Tacr1, Inhbe, Mccc1, Ppfia4, Mrfap1, Anapc5, Mpst, Ptpn11, Scn4a, Tcp1,
Ndufs7, Mtarc2, Ccng1, Agtrap, Enpep, Cggbp1, S100a4, Atp5mc3, Ctsd, Ttyh3, Rps8, Pabir1, Anxa1, Lmbrd1, Hip1, Rap1gap, Pon2, Cltc, Ivns1abp, Abcc1, Slc4a11, Serbp1, PTHR1, Galnt11, Cyb5a,
Prlr, Spp1, Kdelr1, Atp1b3, Itpa, Slco4a1, Lrpap1, Nlgn2, Rnasek, Swi5, Glod5, Guk1, Hspa4, Hibadh, Arl6ip5, Bltp1, Pbld1, Cnot8, C13h1orf116, Gamt, Wsb2, Nr2f2, Acss2, Sf3b2, Mrps35,
Septin4, Acsl4, Gstp1, Atp5f1a, Gsta2, Slc31a2, Slc6a18, Alx1, Stt3b, S100a13, Gars1, Rad23b, Zmynd8, Rufy1, Tmed10, Esd, Alad, Tmem178a, Cxxc5, Usp5, Ranbp1, Bri3, Rbis, Plec, RGD1561181,
Abhd14b, Rpl23, Cert1, Tmed9, Fmo3, Mbtps1, Rere, Fh, Cp, Atp2b1, Mrps7, Prss8, Rilpl2, Asxl1, Pnpla2, Sypl1, Cyp4a8, Tprg1l, Rida, Fat1, Rpl10a, Bkgd, Fth1, Ppp1cb, Chst10,
Eci3, Popdc2, Acadl, Tspan3, Gpx2, Adora3, Stx7, Larp4b, Banf1, Mgat3, Mllt6, Dcn, Pgk1, Zfyve21, Fhl1, Dock8, Slc7a12, Gnb1, Dnpep, Pttg1ip, Perp, Tacstd2, Ptcd3, Txn1, Cd63,
Chd1l, Use1, Rps19, Nptxr, Cycs, Map4k3, Bbs2, Adh1c, Selenbp1, Hnrnpk, Plau, Psma1, Churc1, Ppp1r1a, Tsen34, LOC103690178, Abcc4, Vdac3, Dsp, Clcnka, Pyroxd2, Ndfip1, Tmt1a, Eml2, Pgcka1,
Atp6v1a, Son, Vegfa, Mat2b, Ing4, Sostdc1, Akr1b1, Tmed2, RGD1564906, Tmem50a, Hmga2, Lrp2, Acadm, Acat1, Sec22b, Asic3, Mecom, Cdipt, Nedd4, Plpbp, Incenp, Klhdc8a, Hnrnpa1, Epcam, Ak3,
Gucy1b2, Snx3, Ssr2, Tjp1, Spon1, Ankrd10, Clcn1, Krcc1, Inmt, Col18a1, Ppp2r1b, Kmo, Pdk2, Tram1, Txnip, Arl6, Hrg, Acp5, Myh9, Agxt2, Rbbp7, Niban2, Shb, Src, Cntf,
Jade1, Slc25a10, Retsat, Tmem14c, Tspan8, Snw1, Hsbp1, Krt7, Ethe1, Bcap31, Col4a5, Msl2, Tpm4, Gclc, Mal2, Slc12a2, Atp6ap2, Sptbn1, Atp6v1f, Rbpms2, Mrps5, Srrm2, Phb2, Thada, Slc35b3,
Myo9b, Adss2, Rps3a, Rps6, Xylb, Cbx6, Akt1, Dstn, Immt, Ldha, Ddx6, Tpt1, Cdh1, Glyatl2, Sdcbp, P4hb, Igfbp5, Agrn, Hk1, Emc10, Hnrnpm, Mxd4, Kank1, Acaa2, Nid2,
LOC100125365, Ldhal1, Rack1

Down-regulated or lower (322):
Atp6v1c1, Ppp1r1b, Tmem176a, Samm50, RGD1563521, Hspe1, Ubl3, Slc25a33, Cpeb4, RT1-Da, Fmo1, Degs1, Tst, Fkbp5, Rps20, Cyb5b, Ppp1ca, Ccn2, Mcrip2, Ube2z, Ttc1, Plbd2, Mrpl10, RGD1565889, Pnrc1,
Mrps14, Parp16, Cltrn, Ccni, Cxcl12, Rraga, Atp5mc1, Trim28, Slc22a2, Fbln5, Msrb1, Ammecr1l, Cox14, Arf4, Osgin1, Bckdhb, Fxyd2, Dus1l, Igsf11, Rps15, Spp2, Depp1, Btg2, C1qb, Sert1,
Slc25a3, Kgd4, Wdr83os, Uqcrc2, Trak1, Serf2, Dpp4, Herpud1, Ggh, Fads1, Luc7l2, Mif, Canx, Rab24, Prr5, Akr1a1, Gatm, Orai1, Gprc5c, Mrps16, Snx6, Igfbp3, Klf9, Cox19, Scoc,
Tgoln2, Abhd17c, Prph, Cndp1, Bmal1, Cryz, Park7, Picalm, Mtch2, Sdhd, Dek, Zfp354a, Tsku, Tsc22d3, Stmn1, Stat3, Kcna2, Ndufa5, Rrp7a, Urgcp, Marchf6, Gc, Sertad1, Tmem252, Iah1,
Wdfy1, Aspa, Plac8, Hadh, Glul, Pgam1, Hspa8, Psph, Anp32e, Rsrc2, Zeb1, Micos10, Nap1l4, Cpsf3, Csde1, Vps29, Pacsin2, Ddc, LOC120101643, Crym, Dusp2, Tmem256, Clpx, Mrpl15, Stmp1,
Cpt1a, Rnf5, Rab29, Mpc1, Gadd45a, Brd2, Ikzf5, Kansl1l, Fam20c, Cd53, C18h18orf32, Pth2r, Tceal9, Rbm39, Sdhb, Acta2, Uqcrh, Pgap6, Atp1b1, Lamtor2, Etnk1, Lactb2, Psmb3, Mrpl16, Sparc,
Pdk4, Rps11, Col6a3, C1qc, Anp32a, Tnfrsf12a, Gsta3, Slco1a8, Sephs2, Cops9, Nit1, Slc38a2, Rpl10, Tmem126a, Odc1, Coa5, Apoo, Timm13, Calb1, Mrpl18, Pgls, Slc19a1, Proc, Acsm2, Ugdh,
Bsg, Slc22a18, Echs1, Gabarap, Wbp2, Nnt, Aadat, Slc16a1, Cd74, Ahcy, Kifc1, Tgm2, Rps17, Adi1, Id2, Hpcal1, Tbc1d14, Psat1, Rab11b, Dram2, Hexa, Sod1, Ube2f, Slc2a5, Ndufb11,
Plekhb2, Trir, Pecr, Rpl32, Atp5f1d, Psmd12, Smagp, Gal, Anpep, Vdac2, Dpp7, Lage3, Slc45a3, Fermt2, Pah, Ndufb8, Prelid1, Gpx3, Dusp3, Rdh16, LOC302085, Apcs, Ctsh, Fuom, Ldhb,
Tagln, Cdc50a, Zc3h15-ps3, Slc29a3, RGD1565157, Tns1, Defb1, Kti12, Btf3, Umod, Tff3, Mrps9, Mgp, Mrps33, Crtap, Rapgef5, Prdx1, Pnp, Snx5, Plekha1, Sumo3, Nedd4l, Ywhah, Arl8b, Uso1,
Gnptg, Cdkn1a, Slc66a2, Psmc4, C1qa, Uqcc2, Ehhadh, Ces1c, Clk2, Slc25a36, Golga7, Rin2, Npm1, Eps8, Rnf19a, Ciapin1, Ndufa3, Cox18, Grhpr, C7h8orf82, Zfp36l1, Hao2, Pck1, Cisd1, Rpl21,
Atp5f1c, Aldh6a1, Serp1, Slc4a4, Akr7a3, Rpl39, Ipmk, Gbe1, Rab17, Atp5po, Epb41l5, Tubb4b, Cstb, Nrep, LOC690109, Wbp1l, Dio1, Per1, Rab11a, Ndrg1, Tsc22d1, Tmem205, Eif5, Nat8f3, Crem,
Mgll, Nudt4, Eif2b4, HIST1H4B, Rpl6, Pccb, Usp2, Cnpy3, Tmem9b, Rarres2, Cox5a, Tuba1b, Ppa1, Tfrc, Tmlhe, Ctsl, Sod2, Cyb561, Smad5, Ndufb7, Tpst2, Gramd1b
